LJP005 MDAMB231 3H-CYT387-10
Homo sapiens, Enrichr library LINCS L1000 Chem Pert

Set type: genes differentially expressed after treatment with a drug or compound
Resource: https://clue.io/

Up-regulated or higher (32):
TSC22D3, CA12, TGFBI, SERPINB3, LDOC1, COL6A3, COL1A2, DDIT4, COL3A1, SFTPB, MLF1, IFITM1, NMB, FUT1, HSD17B4, PHGDH, WWP1, SIX1, CRLF1, RUBCNL, STC2, A2M, SELENOP, CTTN, COL1A1,
SKIC2, ALDH1A3, BHLHE40, SERPINF1, STX1A, SIK1, S100A2

Down-regulated or lower (62):
PTX3, GBP1, PFDN4, ARMCX1, CEACAM6, BASP1, HEPH, RIN2, ATF5, THBS1, AZGP1, CDC25B, BIRC2, KLF4, S100A8, MMP3, SLC38A2, PSRC1, CD86, ADH5, SRSF6, SNAP25, MYC, NRN1, NRCAM,
MARCKS, E2F2, CCNF, CDC42EP3, CITED2, ADM, SNAI2, YTHDF1, CAMK2N1, MAFB, PROM1, PTGER4, FZD7, FST, CBR3, AURKA, B4GALT5, LY96, PLK1, TOX3, CCND2, CLU, ADRB2, HOXB7, SCGB1D2,
INSM1, EHF, BMP4, CEACAM5, SCGB2A2, CDK5R1, GNG11, ZFP36L2, ZFPM2, CDC25A, LTF, PODXL
